Genes Up-Regulated In Influence Of Spt4 Deletion On Expression In Yeasts (Biological Repeat 2) GSE33497
Mus musculus, Enrichr library HDSigDB Mouse 2021

Study: GSE33497
Set type: gene signatures collected for Huntington's disease research
Resource: https://www.hdinhd.org/

Genes (243):
Elovl3 Nus1 Uqcr10 Ddx3x Ammecr1l Ing4 Acbd7 Ythdf2 Cox6a1 Luc7l2 Trip13 Slc16a13 Mettl3 Ing5 Hormad2 Blm Slc66a1 H2bc21 Stx7 Ctdnep1 Vamp7 Gys1 Aqp3 Hspa8 Pemt
Uqcrb Pex2 Lcmt1 Edf1 Uqcrfs1 Vdac3 Gapdhrt2 Slc5a5 Cox6a2 Crls1 Hspa1a Cox15 Cpt2 Haao Hspa2 Ppid Ddi2 Fbp2 Sdhaf3 H2bc14 Agpat3 Slc26a11 Psmd9 Slc47a1 Usp14
Ddx46 Myo1f Slc25a16 Ppp6r3 Haghl Faf1 Slc2a13 Cry2 Slc16a5 Snw1 Slc16a7 Prkar2b Coq4 Gpatch11 Prelid3a Abhd3 Hspa1b Sdhc Abcc12 Galt Gapdhs Sdsl Bcat2 Lclat1 Ttc39a
Slc16a6 Vdac1 Srxn1 Med31 Ido2 Hsp90aa1 Prkar2a Sdhaf2 Usp46 Lpin3 H2bc15 Chat Gck Abcb10 Hmces Gorasp2 Hspa9 Slc35g1 Pfkfb2 H2bw2 Sds Tango2 Maea Hk1 Prelid3b
Sord Hspe1-rs1 Hsp90ab1 Pgls Zfand1 Pex3 Hectd2 Cilk1 Abhd1 Sf1 Npc1l1 Pfkfb1 Tamm41 Dmap1 Abhd5 Chac1 Gale Usp12 Pdpk1 H2bc6 Rbx1 Gsk3b Abhd4 Vps13c Sgk2
Wdr45b Slc16a11 Pex5l H2bc1 H2bc18 Hagh Slc16a3 Eno1b Pcsk9 Npc1 Abcc5 Cox19 Stx18 Atg9b Esd Chmp1b Coq9 Ammecr1 Elovl6 Mpc1 Acod1 Slc2a3 Srr Prkar1b Luc7l
Pigc Gpt2 Gdpd1 Slc16a12 Mob1a Idh3a Dnaja3 Fbp1 Gys2 Eno2 Grhpr Vdac2 Myo1e Tcp11 Minpp1 Tcp11l1 Slc16a10 Gsk3a Wipi1 Hspa1l Tcp11l2 Tcp11x2 Strn4 Pfkfb3 Pm20d1
Pip4k2c Ppme1 Ptrh1 Adck2 Atg2b Man2c1 Ddx3y Stx12 Nfya Pls1 Rrm1 Dcph1 Ing3 Akr1a1 Ddi1 Ube2d1 Sf3b4 Sdha Vps13a Fdft1 Qprt Slc36a1 Pisd Slc16a2 Pip5k1a
H2bc12 Bckdk Gpt Ptpa Dld Ap2s1 Psmb4 Crat Dbi Drap1 Trappc4 Slc25a37 Yipf6 Atic Yme1l1 Faf2 Gdpd3 Pls3 Ido1 Rad54l Fech Slc3a1 Rad51 Hacl1 Chac2
Mob1b Acot8 Lcp1 Slc25a28 Hormad1 Pex5 Ndc80 Nudt5 Atg3 Mrs2 Bcat1 Lpgat1 Actr8 Cdc25a Pfkfb4 Ttc39c Nae1 Atg9a
